Fluoxetine-52 mg/kg in CMC-Rat-Liver-1d
Rattus norvegicus, Enrichr library DrugMatrix

Set type: genes differentially expressed in rat or human cells and tissues after a compound
Resource: https://ntp.niehs.nih.gov/drugmatrix/

Up-regulated or higher (330):
Atp5po, Ndfip1, Pdcd6, Cd14, Gstt3, Ftcd, Eci3, Hoga1, Rps10, Prodh1, Txndc15, Trappc6a, Atp5mc1, Gjb1, Tmem208, Hexa, Mrpl41, Eif3h, Atp5f1c, Fmo3, Nr1h3, Tpt1, Sdf4, Prxl2b, Timm10,
Rpl32, Hp, Uqcrh, Sult1a1, Pfdn5, Rab29, Pold4, Tmem218, Rnf130, Ciao2a, Prdx2, Tmem97, Mrpl14, Selenbp1, Nme3, Atp5f1d, Hspe1, Nudt16, Mbl1, Exosc4, Ebp, Nqo1, Ces1c, Il1rap, Sec11c,
Pah, Polr2g, Fth1, C4bpb, Ndufs2, Sdhd, Timm8a1, Polr2f, Plpbp, Ctsh, SULT1C1, Esd, Abat, Apcs, Cyp2c11, UGT1A6, Chrac1, Adra2b, Serpina3c, Hadhb, Cdh17, Acads, Serpina3m, Pex39, Jtb,
Fah, Fbp1, Naxd, Washc3, Orm1, Alb, Fgb, Anp32a, Selenow, Ran, Rbp1, Emc3, Psmc1, C1h11orf58, Gjb5, C10h5orf15, Map2k5, Apoe, Pacc1, Cyp3a23-3a1, Rack1, Ninj1, Enpp3, Cd302, Commd5,
Ehhadh, Hsd17b6, Mrpl27, Olr1, Snrnp25, Cyp2c6, Cyp4f6, Rps3a, Tgoln2, Cyb5a, Acox2, Sult2a1, Cpq, Rps17, Fbxo9, Prdx4, Rnd2, Bcas2, Cox7a2l, Clec4f, Atp6v1f, Tmem14c, Crym, Mrpl18, Echs1,
Atraid, Tm4sf4, Mpst, Park7, Hebp1, Pcca, Tnf, Rps7-ps20, Selenoh, Apoa2, Tmem53, Adtrp, Cyp2j3, Ndufb7, C5h1orf50, Selenop, Cops9, Cox5a, Cyp2c22, Ppp4r3a, Tmem223, Itih3, Dcxr, Fh, Glyatl2,
Cmc1, Ssna1, Cmpk1, Mif, Pdcd6ip, Agpat2, Timm23, Serpina10, Mrpl11, Baat, Ctsl, Ces1e, Nop10, Ndufv2, Brk1, Rps20, Cox7b, Atp5pb, Fyttd1, Echdc2, Urah, Etfb, Tmem126a, Ndufb10, Idh3g,
Gckr, Cib2, Sod2, Chpt1, Fmc1, Ivd, Fmo1, Rida, C5h1orf210, Atp5mf, Ca5a, Amacr, Cfi, Commd6, Ang, Mtx2, Cyp2a2, Cct2, Ankrd46, Acaa2, Ugt2b15, Rps5, Pop5, Mrps23, Rpl13a,
Atp5f1a, Ahcy, Gnmt, Cyp3a18, RGD1564906, Pbld1, Pgk1, Smim14, Rpl6, Psma6, Cyp1a2, Lipc, Plaat3, Ndufb11, Cyp3a9, Tmbim6, Carhsp1, Gamt, Anapc11, Rps11, Mterf4, Smpdl3a, Slc22a1, Vkorc1, Timm10b,
Nit2, Ethe1, Ebpl, Atg12, Ndufa5, Spp2, Cisd1, Asgr1, Cyp2e1, Rab17, Cmbl, Lamtor2, Selenof, LOC679725, Pccb, Fahd2a, Clta, Slc10a1, Rcl1, Inmt, Gls2, Hsbp1, Gch1, Exosc5, Cbr4,
Fmo5, Tmt1a, Eef1g, Prdx1, RGD1561181, Suclg1, Pdcd2, Gsta3, Isca2, C2, Gchfr, Rps8, Sds, Mrps35, Cdo1, Bola1, Atp5mc2, Hibadh, Lamp2, Oaf, Nme2, Decr1, Azgp1, Dnajc3, Agt,
Ltap1, Rpl10, Acy1, Hypk, Glrx3, Nop53, Ndufa3, Auh, Ndufb5, Osgin1, Psenen, Gabarap, Mcee, Rpl35a, Ndufs6, Otc, As3mt, Mmp14, Tmem205, Pon2, Psmb3, Psma2, Rpsa, Rpl29, Adh4,
Insig2, Cth, Hsd17b10, Nubp1, Pxmp2, Txndc12, Gstp1, Rnaset2, Isoc2b, Pgcka1, Cd63, Eef1b2, Ybx1, Grpel1, Rab5if, Msrb1, Fcgrt, Btf3l4, Tfam, H2az2, Tpsb2, Slc22a7, Hprt1, Psmd9, Sod1,
Npc2, Arf5, Dao, Plekhb1, Bckdhb

Down-regulated or lower (270):
A2m Abcb11 Abcc2 Abcc6 Abhd2 Abhd8 Abi1 Acadm Acadvl Acly Acsl1 Acsl4 Acss2 Acta2 Adamts1 Adh1c Adipor2 Adora3 Akr1a1 Akr1c14 Akr1d1 Akr7a3 Alcam Aldh3a2 Apoa1
Apoa5 Arf4 Arhgef19 Arl8b Asic3 Tat Atp1b1 Atp5mc3 Atp6ap2 Banf1 Bri3 Bsg C13h1orf115 C1qa C3 C9 Ca3 Canx Cavin3 Ccdc47 Ccl6 Cd74 Cebpa CES5 Cideb
Cnot8 Col4a1 Comt Copa Copb2 Cops4 Cp Cpb2 Csad Ctsc Cul3 Cxcl9 Cycs Ddc Ddx1 Depp1 Dgat2 Dhtkd1 Diaph1 Dnajc15 Ece1 Egfr Eif2s1 Eif4a1 Eif5
Ephx1 Etf1 F10 Fabp1 Fabp7 Fads1 Fads2 Fam98a Fasn Fcna Fetub Fkbp1a Flna Fndc3a Furin G0s2 Gars1 Gbe1 Gck Gclc Gda Gdi2 Glod5 Glul Gsta2
Gstm1 Haao Hacl1 Hao2 Herpud1 Hmga2 Hmgn1 Hnrnpk Hnrnpm Hrg Hsd17b2 HSD3B Hspa5 Hspa8 Ibsp Idi1 Immt Inhbe Itpa Katnbl1 Khk Klf9 Pnp Kmo Laptm4b
Lcat Ldhal1 Lgals3bp Lhpp Lman1 LOC100125365 LOC120101643 LOC685548 Lrp1 Ltbp4 Marchf6 Me1 Mgat4b Mgst1 Mogs Mpnd Mrfap1 Mrpl16 Mrps12 Mrps30 Mrps5 Msmo1 Mst1 Mtarc1 Mtarc2
Mvd Myadm Myh9 Ncln Ndufb8 Nfib Nlgn2 Nnt Notch2 Nptxr Nr1h4 Nrep Nsdhl Nsun2 Nupr1 Oas1k P4hb Pabir1 Pcbp1 Pdia4 Pecr Pemt Pgap6 Phb2 Phlda3
Pigr Pigu Pitpnb Pklr Plg Plpp3 Pmpca Pmvk Pnrc1 Pon1 Popdc2 Ppp1r3c Prodh2 Prph Psma4 Psmb10 Psmb9 Psme1 Pts Rbis Retsat RGD1563521 RGD1565157 Rnf10 Rnf19a
Rpl12 Rpl39 Rps15 Rps6 RT1-Da Sc5d Scp2 Sdcbp Sec11a Sec23b Secisbp2l Serbp1 Serpina3n Serpind1 Sert1 Sf3b2 Shfl Shmt2 Slc22a18 Slc25a25 Slc27a2 Slc2a2 Slc34a2 Slc38a3 Slco2b1
Smad5 Smpd1 Sparc Spcs3 Sptbn1 Srd5a1 Srsf11 Srsf5 Ssr2 St3gal6 Stac3 Stat3 Stt3b Sult1e1 Tacr1 Tardbp Tcp1 Tfrc Thada Tln2 Tmed10 Tnfrsf9 Tns1 Tob2 Tsku
Tspan12 Tst Ttc13 Tubb4b Txn1 Ube2b Ube2l6 Ubl4a Ubqln1 Ugdh Uso1 Usp18 Vdac2 Vtn Wbp2 Yipf1 Yipf5 Ywhag Zfand6 Zfp36l1
